Organism: Homo sapiens
Source: Harmonizome dataset CMAP Signatures of Differentially Expressed Genes for Small Molecules
Set type: small molecule perturbation
Association: gene-small molecule associations by differential expression of gene following small molecule perturbation
Measurement: gene expression by microarray

Increased expression (98):
- NRCAM (neuronal cell adhesion molecule)
- LRRN3 (leucine rich repeat neuronal 3)
- ANGEL2 (angel homolog 2)
- TCF7 (transcription factor 7)
- SLCO3A1 (solute carrier organic anion transporter family member 3A1)
- CGA (glycoprotein hormones, alpha polypeptide)
- BATF (basic leucine zipper ATF-like transcription factor)
- WFDC2 (WAP four-disulfide core domain 2)
- KLF12 (KLF transcription factor 12)
- TAOK2 (TAO kinase 2)
- CCDC181 (coiled-coil domain containing 181)
- PCSK6 (proprotein convertase subtilisin/kexin type 6)
- AP4S1 (adaptor related protein complex 4 subunit sigma 1)
- SLC7A8 (solute carrier family 7 member 8)
- LOC100131532 (uncharacterized LOC100131532)
- G3BP1 (G3BP stress granule assembly factor 1)
- CYP2E1 (cytochrome P450 family 2 subfamily E member 1)
- SPATA1 (spermatogenesis associated 1)
- KCNN2 (potassium calcium-activated channel subfamily N member 2)
- FGL2 (fibrinogen like 2)
- THNSL2 (threonine synthase like 2)
- RAB26 (RAB26, member RAS oncogene family)
- INPP5J (inositol polyphosphate-5-phosphatase J)
- ABCC9 (ATP binding cassette subfamily C member 9)
- PLA2G1B (phospholipase A2 group IB)
- CLBA1 (clathrin binding box of aftiphilin containing 1)
- HIF3A (hypoxia inducible factor 3 subunit alpha)
- ITGB8 (integrin subunit beta 8)
- GFOD3P (Gfo/Idh/MocA-like oxidoreductase domain containing 3, pseudogene)
- CAMK2B (calcium/calmodulin dependent protein kinase II beta)
- CYP2D6 (cytochrome P450 family 2 subfamily D member 6 (gene/pseudogene))
- GJA9 (gap junction protein alpha 9)
- DLGAP2 (DLG associated protein 2)
- SLC17A2 (solute carrier family 17 member 2)
- LCAT (lecithin-cholesterol acyltransferase)
- MYT1 (myelin transcription factor 1)
- FABP6 (fatty acid binding protein 6)
- SPTBN5 (spectrin beta, non-erythrocytic 5)
- CNKSR2 (connector enhancer of kinase suppressor of Ras 2)
- TNFSF10 (TNF superfamily member 10)
- TPP1 (tripeptidyl peptidase 1)
- PTGDR2 (prostaglandin D2 receptor 2)
- CREBZF (CREB/ATF bZIP transcription factor)
- IGF2-AS (IGF2 antisense RNA)
- CYP3A5 (cytochrome P450 family 3 subfamily A member 5)
- CLEC1B (C-type lectin domain family 1 member B)
- KLHL11 (kelch like family member 11)
- KLRC3 (killer cell lectin like receptor C3)
- LIPE (lipase E, hormone sensitive type)
- EXO5 (exonuclease 5)
- MUC8 (mucin 8)
- DOK4 (docking protein 4)
- SLC10A1 (solute carrier family 10 member 1)
- NUMA1 (nuclear mitotic apparatus protein 1)
- ICAM2 (intercellular adhesion molecule 2)
- RAB6A (RAB6A, member RAS oncogene family)
- C2CD2L (C2CD2 like)
- TSPAN8 (tetraspanin 8)
- PML (PML nuclear body scaffold)
- MYO1F (myosin IF)
- ALDH1L1 (aldehyde dehydrogenase 1 family member L1)
- CD52 (CD52 molecule)
- CASP5 (caspase 5)
- HFE (homeostatic iron regulator)
- KLK2 (kallikrein related peptidase 2)
- ANGPTL2 (angiopoietin like 2)
- GYPB (glycophorin B (MNS blood group))
- LDB3 (LIM domain binding 3)
- GRIP2 (glutamate receptor interacting protein 2)
- ATP6V0A4 (ATPase H+ transporting V0 subunit a4)
- SPATA6 (spermatogenesis associated 6)
- KRT85 (keratin 85)
- PRDM9 (PR/SET domain 9)
- MEPE (matrix extracellular phosphoglycoprotein)
- LINC00312 (long independently transcribed non-coding RNA 312)
- MTCP1 (mature T cell proliferation 1)
- SORBS1 (sorbin and SH3 domain containing 1)
- GPR20 (G protein-coupled receptor 20)
- LY6G6C (lymphocyte antigen 6 family member G6C)
- HCRTR2 (hypocretin receptor 2)
- RPS4Y1 (ribosomal protein S4 Y-linked 1)
- FOLH1 (folate hydrolase 1)
- L3MBTL1 (L3MBTL histone methyl-lysine binding protein 1)
- CD80 (CD80 molecule)
- SERGEF (secretion regulating guanine nucleotide exchange factor)
- MC2R (melanocortin 2 receptor)
- MAGEC3 (MAGE family member C3)
- MAPK8IP3 (mitogen-activated protein kinase 8 interacting protein 3)
- YBX2 (Y-box binding protein 2)
- SNTG1 (syntrophin gamma 1)
- TXNRD2 (thioredoxin reductase 2)
- MMRN1 (multimerin 1)
- B9D2 (B9 domain containing 2)
- WNT1 (Wnt family member 1)
- ADPRH (ADP-ribosylarginine hydrolase)
- GFI1 (growth factor independent 1 transcriptional repressor)
- VPS45 (vacuolar protein sorting 45 homolog)
- ATN1 (atrophin 1)

Decreased expression (99):
BCAS1 NYNRIN STXBP5L ZNF506 VNN1 NPIPB15 VPS33A TMEM132A C1RL NCALD KRT9 ELAC1 BCL2L10 LIMD2 ADAMTS20 IL2 CD3D SLCO5A1 KCNB1 ST7L TNFSF15 FAAP100 GRTP1 MMP13 CLEC4E
ZNF408 FOS GK3 ARMCX4 VPS50 KLHL25 CD79A IFNA14 HDAC11 BEGAIN CAMKMT PLPPR1 SLITRK5 CD101 CLCN6 SYT17 CD82 PADI1 XDH DIO3 LYRM9 ZNF549 RNF122 IFNA17 CCT6B
SLC6A11 NTNG1 ZKSCAN8 VASP NKX3-2 SCNN1B ZNF446 PALM FSHB NR1H4 PRAF2 PREX2 ZNF528 ZNF155 DDN N4BP2L2-IT2 NEUROD1 ZNF639 GCNT2 PTGS2 CLDN8 LGALS4 KLF13 H4C5 SMO
MMRN2 CPNE7 MAGEA12 CDH19 DNASE1L3 GPR75 RGS17 IL22 NPIPB3 GNG4 LINC00260 POLL ANGPT4 ACSS3 ADAM23 PMCHL1 CREB5 PACC1 PRELID3A TAGLN3 TENT5C ART1 CBL CLSTN3

Gene set: CP-320650-01-3825
